# Perturb_8206_KD_PRPF6_SRP013565

Organism: Homo sapiens
Source: Harmonizome dataset PerturbAtlas Signatures of Differentially Expressed Genes for Gene Perturbations
Set type: gene perturbation
Association: gene-gene perturbation associations by differential expression of gene A following perturbation of gene B
Measurement: gene expression by RNA-seq

KD perturbation targeting PRPF6 in hepatoblastoma cell HepG2 cell line (Study accession: SRP013565) (PerturbAtlas)

Increased expression (32):
LIN7A, PCGF1, BEST1, TMEM186, PHF10, PRCD, MNS1, ZBTB46, FSIP1, C14orf93, SGPP2, CPM, SPRYD4, BAG2, TCP1, TLDC2, AKAP13, ACO2, DDIT3, ASH2L, MINDY1, ABI1, ENTPD1, ARHGEF38, PGF,
SLC46A1, WTAP, UBXN11, RECQL, DXO, SLC3A1, AIG1

Decreased expression (53):
SRFBP1, TFPI, ATP5F1E, MROH8, TAF9B, CCDC152, SPTLC2, COA3, PNCK, C6orf47, ARHGEF39, DHX8, C17orf100, HPS3, TACC3, COG5, CKAP5, TRIM31, COX20, MDH2, SNTB1, SCTR, PANK2, PCYT1A, CENATAC,
ANKS1B, BCAR3, GTPBP1, SERP1, RMC1, GABPA, TMEM50B, LRRK1, INO80D, BRD3OS, SPAG1, UFSP2, SPC24, APOM, PCGF2, ACTN4, PRKAG1, CYB561A3, HEPACAM, SDR39U1, PECAM1, KRT18, ATG10, UQCC6, CLDN22,
RMDN1, NFATC3, UGP2
